Set: 28d PPL
Species: Rattus norvegicus
Database: Enrichr library TG GATES 2020
Set type: genes differentially expressed in rat or human cells and tissues after a compound
Resource: https://toxico.nibiohn.go.jp/english/

Genes (76):
Vnn1 Aldh1a1 Crybg2 Aox1 Susd2 Tnfsf13 St8sia1 Csrp1 Fmo3 Cyp1a2 Abcc3 Gnat3 Sik2 Cldn25 Sult2a6 Nqo1 Csad Mid1ip1 Rab30 Plxnb1 Acsm2 Eci1 Slc6a6 Lcn2 Gsta3
Zc3h6 Dpp6 Cib2 Plaat1 Slc10a2 Tom1l2 Gpr108 Cpt1a Lgals1 Cyp3a18 Crot LOC100912167 Phf19 Esm1 Fabp4 Aldh1b1 Ca1 Mbp Sqle Akr1b7 Phlda3 Cyp1a1 Blm Foxa3 Akr7a3
Cxcl13 Eppk1 Cry1 Ltc4s Tprn Sult2a2 Stac3 Vangl1 Slc22a5 Ech1 Cyp2j4 Pdp2 Ugt2b Me1 Aldh1a7 Nceh1 Ugt2b34l1 Klhl42 Rprm Crem Cyfip2 LOC102554398 Cxcl9 Clec4m Fdxacb1
Slc46a1
